# MAP1LC3A

Organism: Homo sapiens
Source: Harmonizome dataset CM4AI KOLF21J CRISPRi Gene Perturbation Atlas
Set type: gene perturbation
Association: gene-gene perturbation associations by differential expression of gene A following perturbation of gene B
Measurement: gene expression by RNA-seq

microtubule-associated protein 1 light chain 3 alpha. MAP1A and MAP1B are microtubule-associated proteins which mediate the physical interactions between microtubules and components of the cytoskeleton. MAP1A and MAP1B each consist of a heavy chain subunit and multiple light chain subunits. The protein encoded by this gene is one of the light chain subunits and can associate with either MAP1A or MAP1B. Two transcript variants encoding different isoforms have been found for this gene. The expression of variant 1 is suppressed in many tumor cell lines, suggesting that may be involved in carcinogenesis. [provided by RefSeq, Feb 2012] (NCBI Entrez Gene Database, 84557)

Increased expression (233):
CD53, ZNF491, ZBTB12, RASGRP4, CA4, HKDC1, ARL11, PARP15, MYO3B, PLN, OXER1, AGBL4, DDTL, LYG2, CFAP100, LMO2, GALR3, PLEKHG7, TMIGD2, SLC31A2, RAB27B, IFI35, LHX1, TF, NXPH4,
TM4SF1, SKOR2, MAP3K7CL, OR5P3, CARD18, MYBPC1, NOD2, CCNB3, FGF21, SLC26A3, NANOS2, SLC6A2, VTN, OR2AG1, PTH2, FTCD, MOGAT3, KHDC3L, TRIM42, DLX4, LACTBL1, LRRIQ4, TMEM129, GNRH1, ADH4,
PTGER1, SENP6, PAX3, ABCF3, SLC16A8, MYOM3, EFNA1, SLC30A2, MUSK, SPECC1L, GPR22, SFTPD, CLCN1, MYT1L, FAM90A11, KASH5, TENT5C, GBP6, LINGO3, GPX5, AANAT, CXCL13, HTRA4, TMPRSS7, IFIT1B,
CPLANE2, TAFA3, ACKR5, SPMIP9, LRRC8C-DT, LINC02560, C1orf202, ACP7, OR52P1, CIBAR2, TEX13C, CFAP141, PROZ, RASD2, TSPAN8, NXPE1, ZBTB16, IRF4, CLDN2, PTGFRN, PCDHA6, HHEX, FRMD7, P2RY6, TAS2R5,
LDHAL6B, CYP3A4, FAM228A, LEKR1, KL, OSTN, SYT15, CASKIN1, CAPN8, MTMR11, UTS2, DMBX1, ZNF583, CLCN2, FGF18, CTF1, CCL28, ARHGAP20, MRLN, GOLPH3L, RGSL1, EXTL1, CEBPA, GPR12, FNDC8,
GAL3ST2, ENDOU, LST1, FADS6, CARD6, ZXDB, RUFY4, RUFY1, C2CD4D, ZMYND10, MRPS26, SV2C, TNN, LYG1, CYS1, TBXA2R, MS4A7, C8orf89, ZFP92, EPGN, SDR42E2, ERVV-1, KCNA7, MAB21L1, CLEC4C,
MEFV, FAM222A, NOX1, HOGA1, TAS2R50, MAP3K19, TPSB2, SLC11A1, CMTM5, CPA2, GBX1, GCM2, PRSS21, DHRS9, TMEM184A, AMIGO3, FRMPD2, HEPN1, GHRH, VPREB3, OTX1, DKK2, SOX30, SERPINC1, NLRP3,
FGF8, POPDC2, GYS2, TRAM1L1, GSTT2, TMEM86A, SLC22A7, CIB4, ARGFX, SLC22A6, RAC3, NNMT, TNFSF4, ASAH2, CBX4, ALG12, MGST2, FBXW9, TRMT10B, ZNF678, HLA-DQB1, FA2H, PDCD2L, DCUN1D1, CCZ1,
GPR171, ZNF853, YIPF2, FAM120B, SUMO2, FAM151B, FOXRED2, PRDX1, ZNF219, CALM3, FAM114A1, CENPN, FCHSD2, ZNF160, SMS, MOB2, TIMM8A, DCP1A, FKBP11, SEZ6L2, P4HA3, SORT1, PPP1R10, ATP1B1, ESRRA,
DPP4, FBXL5, TTC7B, RHNO1, VMA21, ASAP3, UBP1, SENP7

Decreased expression (126):
- SEMA4A (semaphorin 4A)
- SGMS2 (sphingomyelin synthase 2)
- TM6SF1 (transmembrane 6 superfamily member 1)
- GNA12 (G protein subunit alpha 12)
- IBA57 (iron-sulfur cluster assembly factor IBA57)
- BTN2A2 (butyrophilin subfamily 2 member A2)
- LZTR1 (leucine zipper like post translational regulator 1)
- DDIT4L (DNA damage inducible transcript 4 like)
- PYROXD2 (pyridine nucleotide-disulphide oxidoreductase domain 2)
- ENOX1 (ecto-NOX disulfide-thiol exchanger 1)
- SHF (Src homology 2 domain containing F)
- GLYATL1 (glycine-N-acyltransferase like 1)
- COG8 (component of oligomeric golgi complex 8)
- MATN4 (matrilin 4)
- FRMPD3 (FERM and PDZ domain containing 3)
- NDUFS1 (NADH:ubiquinone oxidoreductase core subunit S1)
- ZNF282 (zinc finger protein 282)
- TOLLIP (toll interacting protein)
- HYI (hydroxypyruvate isomerase (putative))
- NUTM2E (NUT family member 2E)
- AURKC (aurora kinase C)
- STBD1 (starch binding domain 1)
- HSD17B2 (hydroxysteroid 17-beta dehydrogenase 2)
- SLC23A2 (solute carrier family 23 member 2)
- FKBP14 (FKBP prolyl isomerase 14)
- FNDC10 (fibronectin type III domain containing 10)
- MLXIPL (MLX interacting protein like)
- SLC22A31 (solute carrier family 22 member 31)
- SHISA5 (shisa family member 5)
- REXO5 (RNA exonuclease 5)
- AIF1 (allograft inflammatory factor 1)
- H4C6 (H4 clustered histone 6)
- RAD9A (RAD9 checkpoint clamp component A)
- RDM1 (RAD52 motif containing 1)
- PCDH10 (protocadherin 10)
- KIFC3 (kinesin family member C3)
- USP44 (ubiquitin specific peptidase 44)
- ZBTB48 (zinc finger and BTB domain containing 48)
- NPL (N-acetylneuraminate pyruvate lyase)
- TRMT2A (tRNA methyltransferase 2A)
- LGALS1 (galectin 1)
- INTU (inturned planar cell polarity protein)
- TEP1 (telomerase associated protein 1)
- FDXACB1 (ferredoxin-fold anticodon binding domain containing 1)
- TIE1 (tyrosine kinase with immunoglobulin like and EGF like domains 1)
- FGF20 (fibroblast growth factor 20)
- TNFSF9 (TNF superfamily member 9)
- CA7 (carbonic anhydrase 7)
- TTLL2 (tubulin tyrosine ligase like 2)
- BTK (Bruton tyrosine kinase)
- DIO1 (iodothyronine deiodinase 1)
- DYRK1A (dual specificity tyrosine phosphorylation regulated kinase 1A)
- TSGA13 (testis specific 13)
- PARP9 (poly(ADP-ribose) polymerase family member 9)
- TMEM79 (transmembrane protein 79)
- MYL3 (myosin light chain 3)
- PRSS35 (serine protease 35)
- OVGP1 (oviductal glycoprotein 1)
- ERFE (erythroferrone)
- CCDC163 (CCDC163 homolog)
- RAPGEF3 (Rap guanine nucleotide exchange factor 3)
- SIGLEC10 (sialic acid binding Ig like lectin 10)
- MLIP (muscular LMNA interacting protein)
- RASL11A (RAS like family 11 member A)
- KCND1 (potassium voltage-gated channel subfamily D member 1)
- SH2D4B (SH2 domain containing 4B)
- EXOC3L2 (exocyst complex component 3 like 2)
- SHISAL2A (shisa like 2A)
- PPP1R3C (protein phosphatase 1 regulatory subunit 3C)
- HTR4 (5-hydroxytryptamine receptor 4)
- DNAI1 (dynein axonemal intermediate chain 1)
- ITPK1 (inositol-tetrakisphosphate 1-kinase)
- NR1I2 (nuclear receptor subfamily 1 group I member 2)
- MYH11 (myosin heavy chain 11)
- SYNE2 (spectrin repeat containing nuclear envelope protein 2)
- ARPC5 (actin related protein 2/3 complex subunit 5)
- EIF5B (eukaryotic translation initiation factor 5B)
- H2AC21 (H2A clustered histone 21)
- YAF2 (YY1 associated factor 2)
- PGAP1 (post-GPI attachment to proteins inositol deacylase 1)
- PSMC5 (proteasome 26S subunit, ATPase 5)
- C14orf119 (chromosome 14 open reading frame 119)
- DDX6 (DEAD-box helicase 6)
- EGR1 (early growth response 1)
- ATP5PB (ATP synthase peripheral stalk-membrane subunit b)
- FBXW12 (F-box and WD repeat domain containing 12)
- SEC63 (SEC63 protein translocation regulator)
- UBE3D (ubiquitin protein ligase E3D)
- DCDC2C (doublecortin domain containing 2C)
- ITGAE (integrin subunit alpha E)
- PCED1A (PC-esterase domain containing 1A)
- RASAL1 (RAS protein activator like 1)
- SHANK1 (SH3 and multiple ankyrin repeat domains 1)
- SLC6A16 (solute carrier family 6 member 16)
- FHIT (fragile histidine triad diadenosine triphosphatase)
- NFYB (nuclear transcription factor Y subunit beta)
- LY6G5B (lymphocyte antigen 6 family member G5B)
- CCDC50 (coiled-coil domain containing 50)
- NOVA2 (NOVA alternative splicing regulator 2)
- COX10 (cytochrome c oxidase assembly factor heme A:farnesyltransferase COX10)
- MTSS1 (MTSS I-BAR domain containing 1)
- LRR1 (leucine rich repeat protein 1)
- NDUFB8 (NADH:ubiquinone oxidoreductase subunit B8)
- KIF17 (kinesin family member 17)
- SRP68 (signal recognition particle 68)
- GNG2 (G protein subunit gamma 2)
- STYX (serine/threonine/tyrosine interacting protein)
- MCL1 (MCL1 apoptosis regulator, BCL2 family member)
- RAB29 (RAB29, member RAS oncogene family)
- PCDHGA5 (protocadherin gamma subfamily A, 5)
- GPATCH11 (G-patch domain containing 11)
- ZNF415 (zinc finger protein 415)
- DXO (decapping exoribonuclease)
- NKD2 (NKD inhibitor of Wnt signaling pathway 2)
- SNX9 (sorting nexin 9)
- GPRIN1 (G protein regulated inducer of neurite outgrowth 1)
- FGF22 (fibroblast growth factor 22)
- MTNR1A (melatonin receptor 1A)
- ZNF17 (zinc finger protein 17)
- CCDC74B (coiled-coil domain containing 74B)
- SAMD10 (sterile alpha motif domain containing 10)
- CNTN3 (contactin 3)
- SNTG1 (syntrophin gamma 1)
- PANK1 (pantothenate kinase 1)
- HERC2 (HECT and RLD domain containing E3 ubiquitin protein ligase 2)
- PPFIBP2 (PPFIB scaffold protein 2)
